# gemfibrozil

Organism: Homo sapiens
Source: DSigDB
Evidence: expression signature from Connectivity Map microarrays

Up in HL60 cells (1):
LINC00273
